Set: CPC019 HEPG2 6H-BRD-K86027709-10.0
Species: Homo sapiens
Database: Enrichr library LINCS L1000 Chem Pert
Set type: genes differentially expressed after treatment with a drug or compound
Resource: https://clue.io/

Up-regulated or higher (70):
- AAK1 (AP2 associated kinase 1)
- ABCA5 (ATP binding cassette subfamily A member 5)
- ABCA6 (ATP binding cassette subfamily A member 6)
- ABHD5 (abhydrolase domain containing 5, lysophosphatidic acid acyltransferase)
- ADSL (adenylosuccinate lyase)
- AFF1 (ALF transcription elongation factor 1)
- AKR7A3 (aldo-keto reductase family 7 member A3)
- AMPH (amphiphysin)
- ARHGDIA (Rho GDP dissociation inhibitor alpha)
- B4GALT7 (beta-1,4-galactosyltransferase 7)
- BCL2 (BCL2 apoptosis regulator)
- BLOC1S1 (biogenesis of lysosomal organelles complex 1 subunit 1)
- C5 (complement C5)
- C6orf62 (chromosome 6 open reading frame 62)
- CASKIN2 (CASK interacting protein 2)
- CASP10 (caspase 10)
- CD24 (CD24 molecule)
- CD93 (CD93 molecule)
- CHKB (choline kinase beta)
- CMPK1 (cytidine/uridine monophosphate kinase 1)
- CPNE3 (copine 3)
- DICER1 (dicer 1, ribonuclease III)
- DNTTIP2 (deoxynucleotidyltransferase terminal interacting protein 2)
- EHMT1 (euchromatic histone lysine methyltransferase 1)
- EIF4B (eukaryotic translation initiation factor 4B)
- FGF14 (fibroblast growth factor 14)
- FUBP1 (far upstream element binding protein 1)
- FZD7 (frizzled class receptor 7)
- GULP1 (GULP PTB domain containing engulfment adaptor 1)
- HDC (histidine decarboxylase)
- HEMK1 (HemK methyltransferase 1, mitochondrial release factors N(5)-glutamine)
- HESX1 (HESX homeobox 1)
- HLF (HLF transcription factor, PAR bZIP family member)
- HLTF (helicase like transcription factor)
- IL12A (interleukin 12A)
- INSL6 (insulin like 6)
- ITGA10 (integrin subunit alpha 10)
- ITGB5 (integrin subunit beta 5)
- ITGB6 (integrin subunit beta 6)
- KAZALD1 (Kazal type serine peptidase inhibitor domain 1)
- KBTBD11 (kelch repeat and BTB domain containing 11)
- KRT31 (keratin 31)
- MRPL24 (mitochondrial ribosomal protein L24)
- MSX1 (msh homeobox 1)
- NAV2 (neuron navigator 2)
- NPHS1 (NPHS1 adhesion molecule, nephrin)
- NPHS2 (NPHS2 stomatin family member, podocin)
- NRCAM (neuronal cell adhesion molecule)
- NRIP3 (nuclear receptor interacting protein 3)
- OXA1L (OXA1L mitochondrial inner membrane insertase)
- PLXND1 (plexin D1)
- PPFIBP2 (PPFIB scaffold protein 2)
- PPP1R7 (protein phosphatase 1 regulatory subunit 7)
- PRLH (prolactin releasing hormone)
- TGFB2 (transforming growth factor beta 2)
- TRPM3 (transient receptor potential cation channel subfamily M member 3)
- WDR7 (WD repeat domain 7)
- XPNPEP2 (X-prolyl aminopeptidase 2)
- ZNF512B (zinc finger protein 512B)
- ZNF783 (zinc finger protein 783)
- ZNF787 (zinc finger protein 787)
- ZNF79 (zinc finger protein 79)
- ZNF821 (zinc finger protein 821)
- ZNF83 (zinc finger protein 83)
- ZNF862 (zinc finger protein 862)
- ZNHIT2 (zinc finger HIT-type containing 2)
- ZNHIT3 (zinc finger HIT-type containing 3)
- ZNHIT6 (zinc finger HIT-type containing 6)
- ZSCAN12 (zinc finger and SCAN domain containing 12)
- ZYX (zyxin)

Down-regulated or lower (28):
- DRAM1 (DNA damage regulated autophagy modulator 1)
- RBM12B-AS1 (RBM12B antisense RNA 1)
- B4GALT7 (beta-1,4-galactosyltransferase 7)
- CLINT1 (clathrin interactor 1)
- IGFBP6 (insulin like growth factor binding protein 6)
- SPDL1 (spindle apparatus coiled-coil protein 1)
- ATF6 (activating transcription factor 6)
- LINC00574 (long independently transcribed non-coding RNA 574)
- CARHSP1 (calcium regulated heat stable protein 1)
- RFX5 (regulatory factor X5)
- CEBPD (CCAAT enhancer binding protein delta)
- ANO10 (anoctamin 10)
- ACKR1 (atypical chemokine receptor 1 (Duffy blood group))
- ARHGAP28 (Rho GTPase activating protein 28)
- PLSCR1 (phospholipid scramblase 1)
- CSTF1 (cleavage stimulation factor subunit 1)
- KDELR2 (KDEL endoplasmic reticulum protein retention receptor 2)
- KCNA6 (potassium voltage-gated channel subfamily A member 6)
- HNRNPL (heterogeneous nuclear ribonucleoprotein L)
- DYNLT3 (dynein light chain Tctex-type 3)
- WASHC3 (WASH complex subunit 3)
- KRT84 (keratin 84)
- KLHL21 (kelch like family member 21)
- CTBS (chitobiase)
- AUP1 (AUP1 lipid droplet regulating VLDL assembly factor)
- LOC1720
- AHSP (alpha hemoglobin stabilizing protein)
- URI1 (URI1 prefoldin like chaperone)
